Organism: Homo sapiens
Source: Enrichr library L1000 Kinase and GPCR Perturbations
Set type: genes differentially expressed after knockdown, knockout, mutation or overexpression of the named gene
Resource: https://clue.io/

Up-regulated or higher (300):
AANAT, ABCG1, ADAMTS13, ADIPOR2, ADRA2B, ANKRD53, AP4E1, APOL5, ASCL3, ATAD5, ATP4B, ATP5MC1, ATP6V1D, ATP8A1, ATXN8OS, B4GALT1, B9D2, BICD2, BIRC2, BMP10, BPESC1, BTN2A3P, BTN3A2, CANT1, CATSPERZ,
CCNA1, CCPG1, CD40LG, CDK7, CDKAL1, CHAT, CHRNB2, CHST7, CLSPN, CMKLR2, CNNM2, CNOT4, COPS4, CRACDL, CTAGE11P, CTLA4, CXXC4, CYP19A1, CYP2D6, CYP2R1, DAXX, DCAF13, DERL2, DGCR6L, DIDO1,
DIS3, DISC1, DKC1, DLEC1, DRC4, DRD5, DSG3, DSPP, DUS2, DXO, EBF2, EBNA1BP2, ECSIT, EDA, EEF1A1, EIF2B3, EIF2B5, EIF3L, EIF3M, EIF4A2, EOLA1, EOLA2, ERGIC3, FBL, FBXL15,
FBXO22, FBXO9, FETUB, FIG4, FLT4, FRAS1, FRMD1, FTO, GABRB2, GADD45B, GADD45GIP1, GDF5, GJD2, GLRA2, GOLGB1, GPR135, GPR173, GPR37L1, GPR4, GPX5, GSC2, GSN-AS1, GTPBP4, H1-1, H2AC14,
H2BC12, H4C1, HACL2, HBE1, HCG4, HES2, HFE, HLA-DOA, HMGA2, HMGN5, HNF4A, HOXB8, HOXC8, HPS1, HS3ST3B1, HS6ST1, HSPD1, HTR7, IFT122, IFT74, IGFBP6, IL37, IRAK4, IRGC, IRS4,
ITGA9, JMJD7, KANK1, KCMF1, KCNJ5, KCNK13, KDM5A, KHDRBS2, KIAA0087, KIF24, KLF12, KLHL28, KPNA3, KRI1, LAX1, LILRB5, LOC100129361, LOC100287483, LOC257152, LOC400084, LOC440792, LOC441601, LPAL2, LRP2BP, LY9,
MAP3K9, MAU2, MCFD2, ME2, MED25, MINDY3, MLX, MPI, MRPL42, MSRA, MTHFR, MVK, MYH15, NBR2, NDUFS4, NMUR1, NOL10, NOL7, NOP14-AS1, NOVA2, NPPA, NRG2, OR10H2, OR2F2, P2RX3,
PAPOLB, PCCB, PCDH11Y, PCDH12, PCDHA2, PCSK6, PDE1C, PDE6G, PEF1, PEMT, PFKFB1, PIGO, PIN4, PITPNM3, PLEKHA8P1, POFUT1, POLR2F, PPP2R5A, PPP3CC, PPWD1, PRAMEF12, PTPN21, RAB3D, RABGGTA, RAVER2,
REL, RMND1, RNF13, RNF17, RNF220, RNLS, RPL23A, RPL41, RPLP0, RPP40, RPS12, RPS15, RPS15A, RPS18, RPS23, RPS24, RPS29, RPS9, RRP8, RRP9, RS1, RXFP3, SAP18, SCARB1, SCRG1,
SDF2, SERPIND1, SFI1, SH3BP5, SHBG, SHH, SIRPG, SKIC8, SLC18A3, SLC1A7, SLC25A4, SLC4A10, SLC4A5, SLC52A1, SLCO2A1, SMG7-AS1, SMR3A, SNRPA1, SORBS2, SP140, SPAG11B, SPAG8, SPATA1, SPEN, SPO11,
SPP1, SSTR1, ST8SIA5, STAMBP, STRAP, TADA2A, TBC1D8B, TCEAL4, TECR, TEX13A, TM2D1, TMCO6, TMEM186, TMEM53, TMEM87A, TNFSF11, TNP2, TOX4, TRAP1, TRPC2, TRPC3, TRPV5, TSPAN1, TTPA, UBASH3A,
UBE3B, UCHL3, UFC1, USH2A, USP36, UTP14A, VAV3, VGLL3, VPS45, VPS53, WASHC5, WDR46, WDR73, WFDC8, XYLB, YJU2, ZBTB33, ZNF205-AS1, ZNF44, ZNF471, ZNF518A, ZNF549, ZNF571, ZNF589, ZNRD2

Down-regulated or lower (300):
TRAPPC10 GDF11 GATA2 IQCK ENSA F2RL3 STEAP1B CHRD PCNA PCLAF BAZ2A SLC4A7 ZNF107 SLC4A2 RAPGEF1 GIGYF2 HHIPL2 CA11 SLURP1 ARAP3 CPLX2 CT62 CIRBP ENO3 TMEM212
GJC1 PTPRM EIF4B CALR LIMD1 GNPDA1 LIMK1 STX3 ACE LHPP PGRMC1 BMP6 DONSON SCN2B UBE2M COG2 CPNE6 KHSRP NFYB CASD1 DNMT1 ACTL6B TIA1 C1QL1 SUPT5H
ARF6 PILRB DNM3 MYCNOS ARHGEF3 GIPR SLC16A3 MAPK7 DR1 CPSF1 ZNF667 TTLL3 PAQR6 HTR1D TBC1D10B ATF2 ACTN2 NFKBIE RIMS3 NPHP4 FLII DUSP13B RTEL1 IL25 VIPR2
FGF18 ETV4 MRPS34 MPP2 HAND2-AS1 GPR17 GPATCH4 BIN1 PLEKHG3 SCN4A ITGB5 RBM15B WDR62 MYT1 KCNA6 RNF216 TXNDC9 TYMS PAICS MMD ARHGEF4 APC2 CABP5 RERGL ADRA1D
VAPB NPEPPS WNT5A TAL1 BRINP2 ADAM30 ADAP1 RSF1 FAN1 RETREG1 CARD10 ZFR2 ADRB3 CLASP1 C10orf88 ALX3 KIF25-AS1 POU6F1 RGS7 ARHGEF15 LOC399904 KAT6A NPTXR CREB1 TONSL
RPL26 SLC25A24 SYNPO2L ARSL BCL7C BCAS1 SEPTIN8 TREH MTMR14 FCHO1 ARID3A ACIN1 ASB1 MYO1D PHF2 PTPRN DMD KCNC4 SLITRK2 HNRNPC CAMK2B DYRK2 NXPE4 BIK COL9A1
RNF141 ZNF639 SNRPB2 FZR1 DEFA5 FAM66D HMGA1 KSR1 SYT1 CNTNAP3B FAM86C1P PRKD2 SLC25A42 NDUFA10 TMEM248 LIMS3 FCER1A NEUROD6 NRBP1 TMEM260 CACNB3 CEBPE HTR1A TRPV6 NKX6-1
CNMD PDGFB TRGV5 UBE2D1 KIAA0408 TEX41 ADGRA2 TPSD1 RADX TGFBR1 USP21 SLC6A5 NSD3 TUBB1 GPR45 AGRN RUNX1T1 TSPOAP1 MAPKAPK2 ANKRD26 PARD3 CIC DNAAF5 PLXNB3 EPM2A
GP1BA QSOX1 PCDHGA11 FANCG CAMK2A TMEM50A ATXN2L RAD9A ARPC4 CLDN6 OGG1 PTPRA BRD7P3 TPH1 LRRC20 NFKBIA CD79B PFN1 ADARB1 RNASE4 TTC39A PGK2 OLIG2 FABP2 SQSTM1
PFKFB2 FGF23 ANKRD2 SLC6A12 PRUNE1 CRTC1 ZNF112 UPK3A ATF7IP2 PLPBP CAND2 MSANTD2 MYL6 PDGFC NDUFAF5 LCAT DEFA6 SMYD5 DNAJC6 TCF3 PPP2CA PRPF40A PIK3R2 KRT19P2 ZNF221
SPTBN5 CLDN9 LAGE3 RHAG DGCR5 KCNJ4 BLOC1S1 INPP4A PLEKHA6 UBTF MTOR PLXNB2 SLC6A2 PRP4K FEM1B DLG4 E2F6 STMN3 TMPRSS11E HIF1AN POU3F1 PRDM16 MSH3 UCP2 FER1L4
TBL2 ADORA1 CRYAB KLHL23 DYNC1I2 AFF1 AMDHD2 DOHH CYP39A1 LPAR2 DIAPH1 ACBD4 KCNC2 PCNX2 BTBD8 TBC1D12 SRRM1 NAAA BCO1 SCAND2P EFCAB14 SYN3 KIAA1614 PCBD1 PLXNA2

Set: RARB knockdown 96h MCF7
